Gene list: CPC006 MCF7 24H-rottlerin ncgc00025228-11-9.68
Species: Homo sapiens
Database: Enrichr library LINCS L1000 Chem Pert
Set type: genes differentially expressed after treatment with a drug or compound
Resource: https://clue.io/

Up-regulated or higher (186):
AAK1, AASS, ABCF2, ACTG1, ADAM11, ADCYAP1, ADH5, AK2, AKIRIN2-AS1, AKR1A1, AKR1C3, ALMS1, AMACR, AMDHD2, ANK1, ANP32A, AP2S1, APBB2, APEH, APOE, AQP7, ARHGEF3, ARID5B, ASMTL, ASRGL1,
ATP2B1, ATP6V0E2, ATRAID, BHLHE40, BUB1, C11ORF48, C11orf71, C2CD2L, C2orf68, CACNA1I, CACNG4, CACNG5, CALM1, CALU, CAV2, CBLL1, CCDC106, CCDC40, CCL17, CCL18, CCL25, CCL5, CCR9, CD209, CD244,
CDC42EP4, CDH10, CDH3, CDHR1, CEP135, CEP76, CEP83, CFAP410, CFH, CHD8, CHRNA9, CHRNG, COL10A1, COL4A3, COL8A2, COX16, CPA4, CPD, CRCP, CROCC, CRTC3, CRY2, CTNNAL1, CTRB2, CTSB,
CYLD, CYP2W1, DAPK1, DAZAP2, DCAF10, DCAF8, DCTD, DDX18, DHRS7, DICER1, DNAJB4, DNAJC6, DNMT3L, DNTTIP2, DOCK5, DPM2, DRD2, DTL, DYNC2LI1, DYNLT1, EDA, EHMT1, EIF4B, EIF5B, EIF6,
ELP3, ERLIN1, ESR1, ESRRG, ETV2, FAH, FAIM, FAXDC2, FBXL12, FBXO9, FBXW10B, FERRY3, FFAR2, FGL1, FOXC2, FOXI1, FRMPD1, GABRB3, GAPDH, GNL3L, GPR137, GREM2, GRHPR, GRID2, GRM5,
H2BC21, HCRT, HCRTR2, HDAC1, HDGFL3, HECW1, HEMK1, HIC2, HMX1, HNF4G, HSD17B11, IKBKB, IL4R, IQSEC3, ITGAE, ITPR1, JPT2, JUN, KANSL1L, KRT5, LAP3, LMO4, MAIP1, MCM3, MIA2,
MPC1, MYC, OTULINL, PAX4, PGM1, PLCE1, PLEC, PMM2, POU5F1P4, PPARG, PRKAG2, PROS1, PRY, PTK2B, REEP5, RRP8, SH3BP5, SLC25A13, SNCA, SPAG7, STK10, STX1A, STXBP2, SYK, SYNGR3,
TBC1D1, TCF3, TIPARP, TLCD3A, TMEM106C, TRAP1, TRIM13, UBE2C, UBQLN2, USP14, ZWINT

Down-regulated or lower (165):
GABRA5, DUSP7, FRAT2, FLJ11292, BFSP2, DDX5, IL27RA, ACTR5, CDH18, C8A, MAP4K4, SACK1E, GPR161, ARL1, MAPK13, PLEKHJ1, BCL6, PGAP3, SRC, ADAM5, DCAF16, ACTA1, PAFAH1B3, DBN1, BBS10,
KARS1, COL4A6, C22orf31, CREBBP, H2AC4, DPAGT1, DENND1B, P2RY2, FBXW4P1, FLAD1, CCL8, FGF18, MRM2, EGFR, ZNF329, DUSP14, ADAM3A, MPP3, GML, CLSTN1, ATIC, ANKRD13C-DT, GNAS, ANKLE2, ARHGAP26,
GUCY1A2, CASK, ANO10, ASGR1, ADH5, GMIP, FNBP1, CES3, CYP3A43, ARHGEF12, FOLH1, DYNLL1, TIMM17B, ABHD5, ACTB, IL1R1, GPM6A, NRSN2, ADGRE3, LAMA3, IL1B, TOR1A, ARHGAP28, CR2, APPBP2,
MBTPS1, CENPA, NENF, CCT5, CMA1, BABAM2, LAGE3, APBB2, H2BC9, NPY, AMH, NRTN, GDF2, IKBKE, ALOXE3, FCAR, GPX7, TRAM2, COL5A1, GPLD1, SMC4, DNAJC1, COX6A1, ALAD, ALDOA,
PHGDH, DCAKD, CHI3L1, CNOT4, SMARCC1, APP, BCAR3, GPRC5B, HPCA, CDC16, CACNG1, TUBB6, H2AC6, ATP8B4, RAB31, GAS7, CASQ2, BCL7A, ILF2, DDOST, CAPN3, TRAPPC6A, ADCY1, ALOX12B, CYP2C9,
AIF1, DEGS1, DNAJC9, PKIG, PTPN21, PEX11A, TEDC2, COX5B, ANKRD12, FXYD3, ETAA1, CCT7, CA12, KSR1, NIBAN1, CYLD, MAPK9, KIFBP, HOXC4, CPNE3, EED, ZDHHC6, PTPRC, CTNNA1, SATB1,
AMD1, ARAP3, ALOX12, CXCL2, STAT5B, COPB2, ADGRA2, TGFBR2, ASB8, FZD9, CFLAR, MCOLN1, PAK4, CAPN9, UBE2A
